Organism: Homo sapiens
Source: Harmonizome dataset LINCS L1000 CMAP CRISPR Knockout Consensus Signatures
Set type: gene perturbation
Association: gene-gene associations by differential expression of gene A following perturbation of gene B
Measurement: gene expression by L1000 assay

Increased expression (239):
MAP7, RPS4Y1, EIF1AY, KDM5D, ADIRF, CA2, DDX3Y, OXTR, TIMM22, CXCL9, NOTCH2NLA, DNAJA3, BASP1, UGT2B28, TIMP3, CCL19, POSTN, MARCKS, FABP4, NNMT, HMGCS2, SLC38A1, CPE, GNG11, DEGS1,
KRT14, CGA, ALDH7A1, CLU, VTCN1, HSPA1A, APOD, TIMP1, IER5, VCAM1, SGK1, ACSL1, RRAGA, CHST15, SKAP2, ACAT2, AZGP1, FTH1, KANK1, PIP, PLAAT3, CXCL12, ARHGAP29, SNAI2, PPP3CA,
PLIN2, APOA1, TBC1D9, DDX21, MIR22HG, VEGFA, CPS1, PBX3, PCK1, ETS2, USP9Y, RIDA, COL10A1, AREG, MMP1, SIDT2, SCGB2A2, HHEX, DNAJC12, ENPP2, PROM1, P2RX5, GSTM3, HSD17B2, UGT2B15,
GUCY1A1, ELOVL5, LXN, NUDT9, KRT8, CRIP1, SLC38A2, CXCL10, CXCL13, SERPINB2, RAPGEF5, PLEK, DNASE1L3, NXN, HOXC6, ENPP1, PERP, RUFY3, GLA, NBPF10, TFF1, TSC22D2, HEY1, ADAMDEC1, SEMA6A,
PRKD3, COBLL1, CALD1, PEX3, JMJD6, SLC20A1, RASIP1, IFNGR1, ADO, PUM3, HAL, HTRA1, MRPL18, TBC1D9B, SLC27A2, PPARG, FN1, FASN, RAP1GAP2, KLF6, YTHDF1, CTBP2, PHF10, ANKRD11, LSM5,
TM4SF1, PLA1A, ERG, SLC39A6, F2RL1, NAXD, LBH, PDGFC, RIPK2, PTGS2, CLIC2, IRS2, SUCO, ATP2A3, GRAMD2B, COL16A1, MAP3K5, CRP, PRAME, SCD, TMEM243, PDE2A, LY6E, ACKR3, GNAI1,
DAB2, ADAM9, PDE10A, L1CAM, PHACTR2, EEF1A2, AKR1C3, ZNF165, SLC30A1, CYP1B1, AGRN, MYOF, LOX, NAV2, ANXA3, TNFRSF10B, TCP1, EFHD1, GLUD2, SLC7A11, SLCO4A1, LRRC15, GOLGA8A, OTUD4, MBNL2,
TMSB15A, ISG15, ADRA2A, SKIC2, IRX5, SMPDL3A, HSD17B6, CPB1, DENND5A, C4BPA, OBSL1, SLC26A3, LGALS1, CD36, MMP9, SLC22A1, CD40, MUC2, TAP1, MPC1, SEPTIN11, HECA, FST, NPR3, MOK,
BTG1, HERPUD1, NOAZFP, NME3, PHLDA2, C9, TSC22D1, DLX2, COMP, SOD2, SRD5A1, ABCA5, IDI1, EHD3, MAP1LC3B, RCN2, CKS2, OSBPL10, DNMT1, RND3, NSG1, PCSK6, CSRP2, ADD3, TNFAIP3,
FBXO21, VIPR1, STX7, CITED1, JAG2, HOXC10, IFIT1, SLC35D1, NTRK2, ABCC4, PEG10, NXF1, MX1, SPHK1

Decreased expression (222):
S100P, PAK1, SSBP2, LCN2, HBB, RNF167, SELENOP, PLBD1, PLA2G2A, XIC, AKR1B10, ACTG2, BMP4, NFATC3, SMC1A, RHOB, NELL2, ADH1B, TSPAN1, CASP10, AGR2, CXCL5, ITGA6, ALDH1A2, CARMIL1,
LPAR6, IFITM1, PDZK1IP1, PRKACB, CEACAM6, WIF1, IGFBP2, CPA3, NIBAN1, GALNT12, F13A1, RCBTB2, MTUS1, EIF2S3, CEACAM5, SLPI, COL4A5, CHGB, MMP7, TSPAN8, FCGBP, SPRR3, LTF, PLN, LYZ,
IFI6, TFPI, ATP6V1D, TMC5, MCOLN1, MAN1A1, PTN, PRDX2, DPYD, TSPAN6, MAL, NRN1, TGFBR2, RAMP1, GPR65, CSTA, EIF5A, CAMK2N1, PLTP, COL14A1, PLAU, VAMP8, SCGB1A1, TNFSF10, MGP,
BBLN, CST3, SORBS1, MUC5B, USP18, CFI, KRT13, ENO2, FBLN1, ACTB, ST3GAL5, SCNN1A, CTSC, TMX4, ENC1, OLFM4, ID1, CAVIN2, AAMDC, PRPF4, FAM171A1, P2RY14, SPINT2, MMP12, ABCA8,
CHRDL1, IFITM2, CH25H, CPVL, A2M, C1R, IKBKE, SYT1, RARRES1, GPM6B, TPD52L1, GAPDH, PLCB1, CXCL1, PLEKHB1, ALDH1A1, ALDH1A3, ARHGEF3, UCHL1, S100A7, SPINK1, COL21A1, CCL20, OAS2, RSF1,
CLDN7, IFI44L, KRT19, PITX1, JARID2, JPT2, RETREG1, MAFB, CCN5, STOM, COL1A2, RARRES2, KRCC1, FLNA, SFTPB, CFD, S100A9, SCEL, ANG, FCER1A, CNN1, KRT20, PTPN22, COLEC12, CCR1,
CLCA1, NPEPL1, FHL1, ID4, PCSK1, NHERF1, ITGAM, DHRS3, FEZ1, DES, MFAP4, GPRC5A, NCKAP1L, FRZB, ALOX5AP, KRT15, NDN, PI3, IL1RN, AQP1, CDC42, SELENOT, MALL, CD70, GRIA2,
SPRR1B, PGC, PNMA2, QPCT, DLST, CARHSP1, GATD3, MDK, ZDHHC6, EYA2, SEMA3B, FGFR3, GIMAP4, C1RL, ERAP2, ALDH3A1, GPI, PNMA8A, IDH2, AKAP12, SERPINB1, SRPX2, FBLN5, CSGALNACT1, CSRP3,
MDFIC, COX7B, IGLL1, ETS1, FPGS, ACOX2, GALC, HP, CHEK2, MPO, OAS1, MAN1C1, TRPV6, JCHAIN, TESC, RNASE1, GP1BB, KRT1, IFRD2, ID3, FUT8, CD99

Gene set: KLHL7
kelch-like family member 7. This gene encodes a BTB-Kelch-related protein. The encoded protein may be involved in protein degradation. Mutations in this gene have been associated with retinitis pigmentosa 42. [provided by RefSeq, Feb 2010] (NCBI Entrez Gene Database, 55975)
Link: https://ncbi.nlm.nih.gov/gene/55975
